Gene set: CPC019 HEPG2 6H-BRD-K34363599-10.0
Species: Homo sapiens
Database: Enrichr library LINCS L1000 Chem Pert
Set type: genes differentially expressed after treatment with a drug or compound
Resource: https://clue.io/

Up-regulated or higher (91):
ADAMTS7, ADH5, ADRA1A, AKR1B1, AKR1C2, ALOX5AP, ANAPC5, AQP1, ARHGAP19, ATP11A, ATP2B1, ATP6V1C1, BCLAF1, BTD, CA4, CACNG4, CALU, CAPN10, CARMIL1, CCL25, CHEK1, CHRNA9, CLINT1, CMAS, COCH,
COL10A1, COQ8A, CYLD, DNMT3L, DTNA, DTX2, DYRK1B, FAM149B1, FDFT1, FERRY3, FFAR2, GAS2, GFI1, GUCY1B1, HACL2, HAVCR1, HEMK1, HFE, HMGA2, HNRNPH2, HSD17B11, HTR5A, HUS1, IFNW1, IGF1R,
IL16, IL17RB, IMPDH1, INF2, ING1, JPT2, KDM3A, KLHL26, LAP3, LDB3, LGR4, LRPAP1, MAGOHB, MPP3, MVB12B, MYO1F, NABP1, NALF1, NPAS2, NQO2, NR3C1, NTRK2, OGT, OR10J1, PAN2,
PGAM1, PPP1R14B, PRDM5, RAC2, RRAGA, SERPINB13, SLC5A6, SMC1A, TALDO1, TANC2, TAX1BP1, TM9SF2, UTP14A, XPNPEP2, ZSWIM1, ZWILCH

Down-regulated or lower (35):
- FLAD1 (flavin adenine dinucleotide synthetase 1)
- OXCT1 (3-oxoacid CoA-transferase 1)
- GNG11 (G protein subunit gamma 11)
- DDR1 (discoidin domain receptor tyrosine kinase 1)
- EIF5A (eukaryotic translation initiation factor 5A)
- EPS8L1 (EPS8 signaling adaptor L1)
- EIF4B (eukaryotic translation initiation factor 4B)
- BRCA2 (BRCA2 DNA repair associated)
- FBN1 (fibrillin 1)
- IGHM (immunoglobulin heavy constant mu)
- CNOT8 (CCR4-NOT transcription complex subunit 8)
- CDK16 (cyclin dependent kinase 16)
- FUT6 (fucosyltransferase 6)
- TJP1 (tight junction protein 1)
- MELK (maternal embryonic leucine zipper kinase)
- CASP3 (caspase 3)
- SCP2 (sterol carrier protein 2)
- AP3S2 (adaptor related protein complex 3 subunit sigma 2)
- BCAT1 (branched chain amino acid transaminase 1)
- C6orf62 (chromosome 6 open reading frame 62)
- DRAP1 (DR1 associated protein 1)
- FPGT (fucose-1-phosphate guanylyltransferase)
- AAK1 (AP2 associated kinase 1)
- APOC4 (apolipoprotein C4)
- CYP1A1 (cytochrome P450 family 1 subfamily A member 1)
- CLEC7A (C-type lectin domain containing 7A)
- NR1H2 (nuclear receptor subfamily 1 group H member 2)
- GMNN (geminin DNA replication inhibitor)
- CCND3 (cyclin D3)
- DNTTIP2 (deoxynucleotidyltransferase terminal interacting protein 2)
- RAB27A (RAB27A, member RAS oncogene family)
- RAB11FIP2 (RAB11 family interacting protein 2)
- CNTLN (centlein)
- PIK3R4 (phosphoinositide-3-kinase regulatory subunit 4)
- ATN1 (atrophin 1)
